# AA-32-DP01_0.1uM

Organism: Homo sapiens
Source: Harmonizome dataset NIBR DRUG-seq U2OS MoA Box Gene Expression Profiles
Set type: drug perturbation
Association: gene-drug perturbation associations by differential expression of gene following drug perturbation
Measurement: gene expression by RNA-seq

Dose=0.1uM, 1-(2,4-Dimethoxyphenyl)-3-(2,6-dimethylphenyl)-1-[6-[4-(4-methylpiperazin-1-yl)anilino]pyrimidin-4-yl]urea, SIK1 gene inhibitor targeting SIK2, SIK3, SIK1 (Novartis, 78357808)

Increased expression (5):
COX5B APRT LGALS1 NDUFA11 PHPT1

Decreased expression (1):
- TGM1 (transglutaminase 1)

Link: https://pubchem.ncbi.nlm.nih.gov/compound/78357808
